Screen: Cell-essential genes in JHOC-5 (part 2 of 2)
Species: Homo sapiens
Database: BioGRID ORCS
Description: KO of hit genes results in decreased growth of the ovarian clear cell carcinoma JHOC-5 cell line
Cells: JHOC-5 (Ovary Adenocarcinoma Cell Line)
Setup: Timecourse, 21 Days
Phenotype: cell proliferation
Library: Toronto Knockout version 3 (TKOv3) (CRISPRn, knockout, Cas9)
Format: Pool, negative selection
Genes scored: 18051
Analysis: MAGeCK-MLE
Hit criterion: Score.1 (Beta Score) <= -0.6 AND Score.2 (p-Value) <= 0.05
Study: Kawabata A (2022), PMID 35723366

Hits, continued:
TBC1D13, RNF14, STAC2, HSD11B2, DUS3L, SPESP1, RAB17, OGFOD1, GRSF1, REC8, THAP5, MITF, ANGPTL2, PRF1, MUC2, BRSK2, LPP, MSN, CHD5, THAP7, F11R, ADGRB2, THOC5, FEM1A, ARMH3,
ZNF283, POLA1, CWC25, LGI3, ICAM5, RBBP4, MBLAC1, SCARB1, UMODL1-AS1, CYP2D6, LMBRD2, UGGT1, PRR35, IQGAP1, H3C1, PRSS36, GON4L, MRPL21, GPR15LG, DHTKD1, SFMBT2, MTHFD2, EZR, CRCP, TGFBR1,
MYBPC1, COX6B1, LY6G6D, PTPRN, CLK2, CEP76, DDX42, TRIM63, SLC6A13, RNF215, ARFGEF1, CCDC134, CD3E, COPZ1, CIMIP2B, ZNF540, RAX2, CRYBA2, ERCC4, MMP10, RNF149, C2orf72, FAM53B, PSMB6, TXNDC11,
DOCK1, TSTD1, RD3, EPOP, MIEN1, GGT7, GLOD4, PGRMC2, UBE2H, SPMIP6, NMT2, KIAA0586, ATOH8, FAM217A, TMEM176B, SLC9A5, LRP5L, HELT, DDN, SIK1, KIF3B, PKP1, RFWD3, BRI3, CIMAP1D,
APLP1, TFDP2, USP10, REC114, ZBTB43, EIF2B2, ZNF22, THOP1, AGO1, ADPRS, SNRNP35, MRM3, NPTN, LYPLA1, BSCL2, SMUG1, VEGFC, MEAF6, PTTG1, TIMM8B, DNAJC13, CDKL2, RHOH, SPN, F2R,
EPS15L1, FLG, OSGIN1, LRP4, ERCC8, MACROD1, FASTKD1, SPICE1, ASB10, PTGDS, TMEM255B, SPHK1, H2AX, ZNF488, SLC44A4, VPS26B, RCC1, SKIDA1, SSBP3+AC0-AS1, ZNF446, ZCCHC7, RAB24, SNRPA, SCAPER, GAB3,
ELOVL6, PPFIA3, DCPH1, VWA1, KIFBP, SCUBE1, BRMS1, CSDC2, DSCAM, SZT2, ZC3H11A, PARD3, MRPL18, DTX1, DENR, PRR3, DHRS7C, FAM204A, CIRSR, BRMS1L, UBA6, CLTA, CCT6B, PPIB, MORF4L2,
MYH14, AGTRAP, KLHL42, ASRGL1, HTR2B, UQCR10, ADIPOR1, SHROOM4, RASGEF1A, RAB6C, ABLIM2, RTN4IP1, MAFG, KIF20A, ARRDC3, CASR, ZNF8, LIPE, RPL10L, ABCC10, APRG1, EMP3, PLEKHS1, SLAMF8, ZDHHC22,
RFX7, UPF3B, WDR26, MED16, FAM120A, CHD2, NADK2, CSPG5, TAF8, AKAP1, EDN2, SPMAP2, MUC1, ETAA1, TNNC1, GOLM1, EYA1, EML4, GFRA2, NAXE, CIMIP2C, CCDC142, SCLT1, NARS2, PA2G4,
SH2B3, SPSB3, PRKD1, ATG10, TPGS2, LRRC70, ABCB10, MXRA5, BBLN, TSLIG2, DEFA6, BTNL9, TRMU, TP53I11, NCBP3, IREB2, FZR1, EGFLAM, ZDHHC24, ZNF281, URI1, CCDC154, DNAJB11, CFAP206, TRIP13,
EPB41, PELP1, GLS, ACBD4, MTCL2, NLRP12, CAMKK1, KRT82, BRD4, NTRK3, NUDCD1, MYCT1, USP7, CLTCL1, SRGAP1, PRKCD, KRT31, SERINC4, OR51Q1, COX6B2, NDUFB1, SLC2A5, EIF4E2, SUN1, HIPK3,
PRMT6, FAAP24, GDAP2, SAMD4B, RAB40B, TRAPPC9, HCAR1, GHR, STX18, CHID1, OAZ3, ASCL2, AQP4, ATXN10, FAM131C, GABPB1, ZNF324, FBXW10, KCNK12, C11orf52, KPNA4, TMEM132B, TRIM69, BCAS1, RMI1,
KLC1, KANSL3, TENT4B, TCF21, RPP25, CYP4Z1, NSMAF, ERICH6B, EEF1E1, DPP7, NRBP1, TMEM242, KLHL6, GPR146, H1-0, METTL15, MOCS2, LRRC56, BABAM2, CZIB, MLNR, TMEM97, HTRA2, HYKK, NECAP1,
DERL2, KAT2B, ANXA1, MADCAM1, FZD7, HSPB3, ZNF792, GDPD2, SYNGAP1, CNFN, TSPAN31, E2F4, POU3F2, TRIM29, ZBTB18, FBXO2, RBBP7, DCTN3, RNF208, MOGAT3, DHX38, CCDC78, HTRA4, TMEM278, SLC6A4,
WDR59, BET1L, SPTBN1, INVS, C5orf15, NLRC5, RASA2, MAOA, ZBTB47, TRIM3, PPP1R9A, CDH18, EXO1, CDC42EP4, SEC13, PABPC3, SLC35A1, MYL10, BET1, CNBD1, TCF25, FKBP7, SPATA2, MDH2, DCUN1D1,
TSPAN4, IRX4, SUPT3H, PRNT, TLK1, ACSL5, LCT, NARF, LATS2, MESP2, PLA2G15, NELFE, PTAFR, ZBTB3, RSPH6A, MOK, TAS2R14, TTC7A, EPN3, RIN1, GALNT5, TPP2, BCL9, MRPS10, PUSL1,
RDH12, CTDSPL2, TANK, P2RX5, PDE6G, KHNYN, CDC20B, PLSCR5, NEK1, LRRIQ4, E2F2, CYP4F12, AP3M1, FRMPD4, EXOC7, RHOBTB2, RAET1G, CELF5, SP8, VPS51, COMMD10, MRTFA, NUSAP1, LHX4, EXOSC10,
UQCRFS1, GEN1, CCND3, ZHX2, GLMP, TALDO1, NIPBL, ITGB7, SLC44A2, PRR19, ATAD5, GART, TP53TG5, RP9, UQCC3, CAPZA1, TXNDC9, CDK20, KITLG, RORB, BMS1, NUDT4, SLC35E1, TUT4, DDX6,
RGS13, DLD, ATP6V0E2, GPR63, EVA1B, TRAPPC6A, MAP3K20, RRP1B, COL9A2, SMS, RBM26, IER5L, NME3, NKX2+AC0-4, CD163, COMMD9, CKAP2, MUC20, LAPTM4B, MED1, LINGO3, DAO, NDUFAF5, SCN7A, TUBB4A,
EGR4, ARMC7, PCDHGA9, GNAS, DENND6B, R3HDM1, MRPL46, PKLR, SLC5A3, LUC7L, SDR9C7, PRRT1, GNG12, MALSU1, ZFX, TENT4A, SERP1, EHD3, SLC25A33, SUN2, BIRC6, TGFA, ABHD16A, LDHAL6A, WNT5A,
NMT1, CMIP, PLPP6, ZNF367, BRD8, CRAT, FANCM, MYOM3, CEBPE, BCL2L2, ARX, CNBD2, GIPR, FAS, KIF23, ALOX12B, CCDC185, ALPK1, MGAT4B, CEP152, ASB14, UXS1, FUBP3, PHF21B, PLAC8,
GCN1, LCE3B, ATAD1, STXBP1, SNAPC5, AAGAB, SIPA1, SHISAL2A, TAC3, GADD45GIP1, FBXO46, OR14A16, FNIP2, ALK, FXR1, C2, FAM111A, PPP1R16B, NAGLU, PCNT, DNAJB9, MICALL1, PCDHA13, RAD52, LAMC1,
CEP85, ZNF384, LYSET, IWS1, DRC4, NLGN4X, SH3BP5, MAST1, KCNA7, OSBPL11, ZNF598, HNRNPAB, CTSK, HP1BP3, CIMAP3, USP2, MCPH1, SGSM2, CDCA5, AK2, PSMC2, ROM1, TMED6, AUTS2, HERC2,
CDC25B, CMC4, EVI2B, FCER1A, OR2A2, ARL8A, OR1E1, H2BW1, IL6, IGLL1, SIDT2, FRAT1, MYBPC2, PPP1R12C, GUCA1B, HOXC5, ENPP1, AHNAK2, WWP1, HRNR, ZFYVE9, ITPKA, ALDH18A1, SARS2, UFD1,
RAB21, E4F1, FGR, STARD4, DCPS, CSTF2, PPFIBP2, BMP10, AP2A1, CALHM1, CHST11, DEDD2, GTPBP3, SBK1, MED8, PPP4R1, SPTLC2, PPT1, GALK2, DNAAF3, KMT2A, NAALAD2, FHIP2A, DNASE1L1, SPINK4,
PIGA, CA4, ABCA1, CCDC77, ADRA1D, TASOR2, C8orf76, GFI1, MAP2K3, AIMP2, FCRLB, GP9, PRKD3, DOK3, CEP170B, RNASE13, LRRK2, OSBPL9, BUB1, ASTL, MRPS26, TPRA1, LINC01556, ZBTB33, KRT14,
TMEM160, MKLN1, UBE2I, MAP2K6, TXNRD2, RANBP10, NEK5, TPCN2, PTGIS, CRK, SNX22, ZNF260, HNRNPD, TCF7L1, CD6, UPK1A, CACNB3, POU1F1, PPIL3, SCAF1, ZSCAN2, UMOD, ECHS1, CAVIN3, ADAMTS15,
BLOC1S5, ABRAXAS1, GATAD2A, OTUB1, RANBP2, SLC6A19, BZW1, PZP, WFDC1, EEF1D, HOXB4, SLURP1, RAP1A, GLIS2, CLEC3B, LCN10, COX4I1, CD2BP2, DCUN1D5, LRRC20, CALHM3, ARPC5, ITGA9, C10orf88, RIN3,
ADAD2, TBC1D9B, PEX16, EEIG1, TRPV6, CTSC, PUM1, C6orf15, TTC9, ANKRD62, ELK4, PLXND1, ITM2C, PCDHGB4, PLXNA1, ASNSD1, KCNA6, SMIM15, IL10RA, CASP6, NFYA, NME2, CCDC137, RASL10B, IFI30,
MEGF11, ADAM30, STK31, KCNJ15, PKP2, SLC16A12, ANGPTL8, AQP10, ETV4, MDH1, FAM229B, ZDBF2, STEEP1, CNOT6L, FOXA3, STK36, ELF2, ABCA3, ICAM4, ACHE, CYTH2, SELL, PHETA1, FBXO3, MARCHF1,
GANAB, RNASE10, CLCNKA, DOC2B, UNC119, GAL, NPAT, KDM4C, SLC35B4, MSTN, MUC5B, PLA2G4E, PIF1, GTF2B, PRKACA, FGFBP2, CSKMT, PYM1, CYP27C1, DRC12, SMAD4, VAMP3, ARL9, RNF213, PSME3,
LHFPL1, NPR1, SLC41A1, CATSPER1, SYTL1, CTC+AC0-534A2.2, MMADHC, TMEM71, ITPRIPL2, NACC2, CD74, SMPDL3B, GHDC, MLLT3, C4BPA, OR2H1, ENTREP3, TLDC2, CMTR1, SPACA9, RABGAP1L, CERT1, CDX2, NONO, C22orf15,
SUPT5H, DNAH10, TMEM88, CKAP4, SGO1, USP42, ATP13A5, C9orf40, ZNF182, TMOD3, OPRD1, ARL4C, PHLPP1, PATZ1, CPAMD8, PCSK4, MAZ, ABCA8, IRF2BPL, DOCK7, FBXL15, KCTD20, MYL3, ZNF766, PPP1R36,
CARD19, MPRIP, OVGP1, CYB5R3, ATP8B1, ARL6IP5, ANGPT1, ESRRB, SLC10A2, TYR, PLAGL2, PPEF1, ATOH7, MTCH1, CAAP1, ETNPPL, ERCC1, MCM5, SERPINF2, LRPAP1, TRERF1, ADPGK, PPP3CB, GAL3ST1, PLEKHH3,
TOX3, C10orf105, OTUD6B, TPBGL, ANXA6, LRRC8C, RBM14, ATP4A, FADS6, SLC2A13, PPP1R14C, SLC35F5, LYRM7, HDAC5, RABEPK, CCDC63, CCDC81, KRT79, CCDC17, SLC6A9, ELMOD1, EIF3H, CFAP141, TCTN2, POU4F1,
SNX17, SLC6A15, CREB3L3, IL2RA, PDZK1, SLC60A2, MAPK14, EPM2A, XPR1, HSPB1, MELTF, MAGEH1, SDC1, GLDC, PDF, PNPLA7, RGS9BP, PROKR2, SEMA4A, IKZF2, RNF222, SNCAIP, MXRA7, NXN, CLU,
PBRM1, LRRFIP2, NTMT2, CD55, TM4SF18, MIP, KIAA1191, AKAP12, NFKBID, GBX1, AUP1, AIFM2, SLC6A16, OLA1, ANO7, ZNF655, TSGA10, MAP3K1, LZTS3, MATCAP2, TPRKB, PRDM14, ZFC3H1, SYTL2, CDC42EP1,
BTBD2, PPP1R18, ALDH16A1, CD320, COPRS, TULP2, GPR27, CLIC3, WFDC12, CLCA1, TIMM23, NANOGNB, RDH10, SYT17, PRORP, SEC22C, GTF2I, SOCS4, PTRHD1, AXL, ZSCAN29, CYB561A3, OR1F1, PKN2, WDR38,
TIPARP, ATF5, SLITRK5, PNPLA2, ATP2B2, ALDH1L1, ZNF830, FOS, GATA4, G6PD, NDEL1, IFT88, DPY19L4, RALY, FGF2, RIBC1, SUGCT, TXNRD3, AHCTF1, IQCN, EIF2B4, NPEPL1, EMC2, BPIFC, CNOT7,
ASAP2, VEGFD, MYO1C, RNFT2, RPGRIP1, KRCC1, COL23A1, YARS2, ARAP3, GAP43, RAB10, N4BP3, GAS2L1, RTN4RL2, ANKS6, KLHL29, RASL10A, SMIM3, CABYR, KYNU, BLM, ZNF451, PRSS33, CNKSR1, KDM8,
SNAP47, CD80, BDH1, SUPV3L1, SERPINA6, CD48, WNT3, MXRA8, CLPTM1, TOR1A, NAPG, TAGLN, AP1G1, HLA+AC0-DOB, PDZD7, C2CD4D, ARRDC1, FAM228A, CACNA1F, ATG4C, MYBL2, TIAM2, ENTPD3, SGK2, LRRC74A,
GPX8, SSH2, RELCH, TFR2, CCDC107, BCL6B, GGPS1, ADGRF5, IGFBP6, FCHO2, CARTPT, KCNN2, MICU3, DMC1, TMEM141, PRDX3, BRWD1, JMJD1C, APC2, SUSD3, OLFML2B, BRD9, SLC30A4, STYXL2, NRAS,
CARHSP1, COX7B2, SHISA7, CEP120, CEP131, TMC7, PPP1R3F, SSBP4, HENMT1, SCYL2, FOSB, LST1, DLX4, SYNJ2, ANKRD45, BBS7, ZNF226, CLN5, XKR8, FBXL16, KIAA0825, CD109, MTURN, ACTN4, EFTUD2,
LRRC39, CLP1, TNS2, ANKRD12, MRPS17, PLOD1, ZBTB6, ABHD11, CSF1, PDCD6IP, TRPM4, ZNF233, AHSG, EDEM2, ISCA2, DNAI1, TREM2, ATP6AP1, GNPNAT1, RAB42, SP5, C2CD5, GMEB1, WDR97, KAT5,
BAG4, GPR19, ATG2B, POC5, DOK7, PRR18, SEC16A, PEX11G, PRDX5, IGF2BP2, GGNBP2, PTS, TMEM140, ZBTB39, NID1, RAB5B, KRT27, ARHGDIG, KDM2B, MED9, TSPAN12, NEK8, MDS2, GCHFR, ADAT2,
PROM2, LTBP1, ELMO3, SLC44A1, KLHL13, BHLHA9, HELZ2, KCNS3, ZCCHC14, RNF10, LPAR2, KCNJ13, MASP2, PDIA6, BEST3, ANKRD33, CACNA1H, KDM6B, ANKRD65, CBR1, SAP130, DHRS13, SPATA2L, HIP1R, BGN,
GSX1, ATAD2, EDC4, ZBTB34, ERP27, SYNGR1, LSM4, MEP1B, CFAP157, NIBAN2, DCAF6, SYNPO, RMI2, NANOS2, URB1-DT, SARDH, SLC22A4, MLLT1, TLR2, CAPN12, B3GALT5, AADACL3, GNAT2, C1orf56, OMA1,
ILRUN, STN1, TBX21, PGM1, CSTPP1, OR2T1, NFIC, GFI1B, TPGS1, PLAAT5, CLDN10, AMTN, MAP2, TRIM36, SOX13, GAL3ST3, GPR132, NDUFS3, SCARB2, CNR2, ARSK, POMT1, SPACDR, LMNB2, TAS2R10,
SRSF4, MSS51, HOXC9, CELF2, ODF1, RBM18, LRRC25, GOLM2, SAMD5, CHRNA4, MTCL1, ARHGAP31, TMEM151B, SLC67A2, C9orf163, FRRS1L, GPR31, GLI4, SEC23IP, ARMH1, PRDM2, EEF1AKMT1, KLHL17, PLXNB3, PAQR4,
NUP42, TMEM132A, ZNF28, AP1S2, OR12D2, RAB3B, BOC, LYPD1, HCN3, CNOT6, CDC42EP3, POU2F3, PDLIM2, STRADB, DCAF10, C1orf141, TBC1D12, NOG, CLDN6, DCDC1, NLK, KCNA10, CEACAM8, SEMA3E, PHACTR1,
GPR108, RUFY2, UBE2E3, AGMAT, TMEM18, SMPDL3A, ADGRD2, RASGRF2, STAT5A, SRPRA, WIPI2, CYP2F1, FKRP, RPS6KB1, GOT1, OPTN, STXBP5L, ANKRD30B, TRPV5, KCTD17, FAM120C, BLVRB, RNF150, ZNF581, RUSC1,
ZFYVE21, ZNF787, CCDC148, E2F3, HIGD2B, FSCN2, NRN1L, TAS2R16, HOXA4, IL19, GGT5, SLC35D2, RNF11, TSPYL6, CORO1A, HSF2, SNRK, DHX34, MEF2B, BEST4, CEACAM16, ALX4, PPARGC1A, RNF6, RAB6B,
IFNE, PRDX6, MPPED2, PSMB3, HIF1A, REEP2, STARD3, PPP2R5E, ANKRD17, TLR8, KRTDAP, DLGAP3, CUBN, KLHDC9, APOBEC3H, ARHGEF9, NUCB1, ARHGEF5, LINC01548, PDE4A, GPATCH4, GSC, UBE2R2, RIC8A, ENDOV,
DDX19A, RPH3AL, SLC25A45, MKNK1, TCHH, TEAD1, ZC3H7B, OR5D13, LUM, RASAL1, MYT1, WASF1, POLI, PGBDF, XPO4, MEIS3, RHOV, ANKRD6, WDR62, SPINT1, PALM2AKAP2, RTN1, A1CF, TMF1, C8G,
CPA3, GIMAP4, VKORC1L1, FGD2, GK2, EHF, RDH8, CCDC71, LSR, POGK, ACBD5, S1PR3, CREBZF, CFAP119, CDC42EP2, HLTF, GRIN3B, FAM89B, HAT1, SPSB2, RHOBTB1, TMC4, NXPH3, VTI1A, PCF11,
SMLR1, HOXC11, ZDHHC13, WDR73, MAP9, AMMECR1L, PCIF1, FADD, NAP1L4, UBQLN4, FGA, FBXO9, NUDT9, CDK5RAP1, PLXNA4, SLC6A12, PAK3, ATXN1L, SERPINE1, TNFSF13B, TBX4, COL17A1, YLPM1, CCDC163, DGCR8,
RAB11FIP2, USP1, ZC3H18, SKOR1, GJD3, NEURL1, PRKAG1, DKKL1, DLX1, ARR3, HLF, TLL2, KRI1, ACTL6B, MPP2, ZMYM1, C1S, ESPNL, RAE1, ECSIT, PYCARD, FAAP20, MARVELD1, CFAP52, GRAMD4,
NOD1, HNRNPH3, PRSS50, LMF2, THADA, SLC22A17, BTBD1, UCMA, EFCAB14, VTI1B, IRF2BP1, EFCAB6, CNNM2, ARHGEF7, SHISA3, GDAP1L1, SPX, CCL7, NRAP, PKN3, ZNF566, MALL, HDAC2, ARSB, MIOX,
PTGER1, TDRKH, MAL, HJV, ALG9, NUMBL, APOF, POLDIP3, MRM2, ACSL6, DFFA, PAX4, SEC31A, ZNF397, OR52E2, KRTAP4+AC0-1, ZNF790, SLC15A2, CRYGS, TMEM170B, POMC, HSP90AB1, TTYH3, PSD4, SOX7,
AQP8, SLC6A6, DPEP2, HADHB, SHFL, TRIT1, GGA1, ZBED3, ASCC1, PNPLA8, SLC4A1AP, SUGP2, HS6ST2, OC90, BRSK1, KIF20B, SMARCD1, TAS2R41, UBE2J2, PGM2L1, DEFB118, ZFAND6, SLC39A5, FSAF1, CBFA2T2,
IL15RA, FBXO27, ITPR1, STOML1, SNF8, ANXA2R, GDF1, FAM167A-AS1, GORASP1, HRK, CLK4, TMEM181, C1QTNF4, NINJ1, MGRN1, C10orf120, KCNE3, RNF130, C2CD2L, RER1, L3HYPDH, MINDY3, CELF1, SLC8B1, STC2,
JPH2, AIMP1, MN1, PRRT4, TFPI2, PDHA1, PPFIA4, DDR2, C7orf57, CRABP1, PIERCE1, GRIK4, MRPS35, PCDHAC1, HOXD12, DBI, CD1A, G3BP1, NHLRC3, ZZEF1, GRK1, CHSY3, PCSK7, HCN1, SSBP3,
ICOS, B4GAT1, PC, RP11+AC0-93B14.6, XPNPEP3, LEO1, CENPE, DNAJA2, A4GNT, TM2D1, RPL22L1, HACD2, COMMD5, FBXW5, ALG12, SEC16B, GNA14, CBLN2, GGCX, IL18RAP, SALL2, EXOSC9, CYB561D1, KCTD3, CLDN25,
ANKHD1+AC0-EIF4EBP3, ARL6IP6, RNF121, PASK, VWA5B2, VWCE, JADE2, YWHAE, SOCS5, ACSBG2, CD40, GTSE1, H1-3, SLC25A34, POLR3E, ITGA8, TARS2, SRRM3, RPP38, GARIN6, UAP1, TMEM182, DESI2, TMEM234, DKK3,
PICK1, BBS12, OR6S1, VAC14, LARP7, KIF27, SCFD2, KRT85, PHF20L1, GCKR, THSD7A, KLF1, SUMF1, MEMO1, ROPN1L, EIF4EBP3, RWDD2B, IPCEF1, ZSCAN32, ARL8B, LYPLA2, SEC14L2, SGTA, RABIF, ANGPTL6,
ATP6V1B1, CASP16P, C19orf48P, WASF2, UVSSA, ARV1, GAREM1, LINC03040, ZC3H3, SUMF2, SPTAN1, LRRCC1, NECTIN4, COL9A1, OR2B2, KRTAP13+AC0-4, FOLR1, APOE, KIAA1210, PACS1, CCNG2, PRND, EEF1AKMT3, KLHDC7B, ARHGAP45,
HSPB8, MAPK8, EHD4, SET, SEPTIN9, SPDYE4, NWD2, SLC23A3, CIAO2A, HNRNPUL1, AMZ1, SELENOS, ENG, FAM3C, N4BP2L2, DRC1, ZMYND19, CARD8, ZNF707, EGFL6, CDCP1, PHC1, MCIDAS, NRL, SLC26A3,
VAMP5, GLT1D1, SPACA4, SLCO3A1, CACNA2D2, COL3A1, CCDC181, TULP3, USP43, CNBP, MARCKSL1, OR2L13, PLEKHG4B, FAM171A2, MAF1, KAT2A, RING1, AFF1, NOX1, RASSF5, CREBBP, CPN2, TRIM6, MYO5A, BLTP3B,
PGRMC1, SLC30A3, SCG2, EMILIN2, MKRN2, CHRM1, IZUMO1R, TIMM8A, DUSP7, PRMT8, TRIM27, SLC25A36, ATG2A, PTPN2, MSX1, CYB5A, PRSS56, GIT2, STX6, VCL, INSR, EXOC8, PNPLA6, TBL3, SIAH1,
SREBF2, TINAG, ALPL, PHF23, ACVR1C, PKIG, OR4E2, C2orf69, TIGD3, CDH22, H2AC1, RAB34, FBXL19, GLYR1, FTMT, DCP1B, PPP1R15A, NCOA6, SRSF6, PAX2, DCDC2, FAM131A, ZNF462, TTC23, BDKRB2,
HSPB7, ABHD12B, C1orf74, NFKBIZ, ACVRL1, SEC23A, PLAA, UTF1, RHOT2, UBALD1, OR5L2, ZNF662, SAMD11, ESCO1, FYN, SYT5, PYURF, TMEM198, EFNB1, IGSF22, TLE3, BCAR3, HCFC2, TRMT11, SMARCD3,
GRK2, LMBR1L, SLC10A4, SRCIN1, FAM174B, GTPBP10, ATP8A2, HECW2, ZNF584, MLIP, KL, IRF5, FOXE3, ZNF460, TTLL13, NUP88, TOMM34, B3GNT7, OR10H4, ZNF202, VSIG4, SZRD1, PLEKHA4, OR51I2, SPOP,
DEPDC4, MAP1A, IER3IP1, H4C13, PDE3A, DDR1, SYNE2, LYL1, ACAA1, PTTG1IP, PPL, HDHD2, KIF24, SOHLH1, PEAK3, EXOSC1, USP33, CD81, STARD7, EPN2, ZNF672, KCTD15, FCGR2A, SYT7, FGD6,
TMEM219, C12orf76, GRM5, PRNP, UPF1, SHARPIN, BCO1, CEACAM1, TMEM220, TMCC2, SH3BP1, GZMB, CRTC3, CYP4F22, ARMC9, TSPAN6, LBH, CD300LG, KCNT2, YJEFN3, POU4F3, POLD4, CDK15, PARP8, CIAPIN1,
KIDINS220, COQ8B, TRMT1, DYNC1LI2, SENP5, TMEM63A, DMKN, AOC3, ADAMTSL4, POMGNT2, SCN1A, PTPN4, ZNF721, RPGR, KLHL11, USP45, RUNDC1, FGF11, RBM12, TCEA3, TICAM1, ELOF1, TCL1B, MAP4K2, NIPAL1,
SH3BGRL2, TMEM64, ACTR5, ZNF132, CTBP1, FGF8, BRD3, MIF, PRKX, HTR7, HOXD1, SAXO5, MED20, PROX2, TMEM239, LRRC72, SH3PXD2A, SCN1B, ZNF282, UCKL1, NCAPH, CDK3, MAG, SNAP23, ANKRD55,
SPRED3, CD4, ARRB2, SPAG4, NSMCE4A, ZNF365, ATF7, KHK, TNFRSF1A, CCNJL, SLC4A5, SLCO4A1, C10orf71, AVEN, FIP1L1, ZNF800, METTL3, KDM7A, NF2, PRPSAP2, FAM3B, TSLIG3A, MRPS22, MLYCD, KIF4A,
TRPC5, MTA2, POFUT4, IGF1, SAG, ISM2, HOXB3, METTL14, ZNF649, EPG5, POLR2K, KRIT1, BBX, TFAP2E, QTRT2, RDX, ARSD, TRIB1, CRKL, ZNF23, ZNF267, ST20-AS1, EXOC1, CALCOCO1, HSF4,
ACOX1, GOSR2, FSCN1, MCOLN2, ZNF677, NRBP2, AP1M1, IL31, METTL27, SRA1, PRMT2IP, EFCAB12, PACS2, POLM, TMTC4, PCGF5, H1-2, ZCCHC4, ANO8, PCDH7, SLC75A1, SLC35A3, MARCHF9, PTGER4, FZD1,
ZMPSTE24, GPR143, KRT12, CENPQ, MCCD1, PRSS22, BOLL, FICD, CD300LF, ORMDL1, B3GNT4, SCNN1B, GSDMA, SCNN1D, DLL4, HACD1, NALCN, KHDC1L, MRPL54, CLDN15, HAUS2, ODAD2, MYH6, DPYSL2, UQCC6,
CRIP1, SAT1, EGR1, AMT, HECA, NANOS1, FAM76A, ERRFI1, UBC, PTX3, SRPK2, C2orf68, CEP20, RAB8A, MRC2, ZNF511, ANKRD36C, TMEM52, TMCC1, ERVMER34+AC0-1, MED13, FBXO17, TPSAB1, INTS3, SLC27A6,
MAGEB1, STIM1, MUL1, LRG1, CBLIF, CXCR3, GJB7, TMEM192, HDDC2, RGS4, SAR1A, PPP2CB, RPS6KA1, SLC10A5, CHRNE, CATSPER2, CANT1, F3, KCNK1, DDRGK1, FGF9, CNTN2, CLINT1, MAN1B1, PNMA8A,
DHCR7, ZNF865, HCRTR1, SCGB3A1, TXNDC15, INPP5K, NUP43, BLID, MRPL20, SEL1L3, TEP1, OPTC, LTN1, OR1G1, A3GALT2, ABCA9, DLGAP4, AMER1, ADIPOR2, INPPL1, PDIA3, CNIH1, CARD10, IZUMO1, ANKRD34A,
CREBRF, RTP3, AKTIP, ZNF814, MCHR1, GNA11, IKBKB, HCRT, RYR1, PABPC4L, PDPN, AQP1, MXD3, OR51E2, NALF2, SLBP, GABRA2, ATP6V1G2, OASL, OR4D1, HYAL4, CHRNB3, CNTNAP4, GPR135, CDH12,
ETFDH, GATA3, OR1J4, CDK5R2, ZNF557, PECR, SIGMAR1, ZNF425, ZSCAN5B, IFRD1, NKX1+AC0-2, ATM, HSD17B7, MARVELD2, CCDC62, SYF2, UCHL5, WNK1, PERP, MAPRE3, RARRES1, ERVFRD+AC0-1, DHRS2, INSL6, HOMER2,
PDK1, TFAP2A, PACC1, IYD, IQGAP3, PCTP, NAT1, SOCS1, TNFRSF21, MGAT4A, HADHA, USP14, CEP57L1, OR2K2, KCTD19, CFAP410, ZNF235, APP, YIPF4, FABP2, BFAR, APC, MST1R, CES2, CCDC180,
ESS2, VAX2, SLC1A5, PAPLN, ITIH1, KBTBD6, WDCP, VSTM1, IL6ST, BIN1, PDE6C, AQP6, MCEE, LRRC73, ADNP, B3GALT2, METTL23, SLX4IP, NDUFA3, TRIM23, VEZF1, WNT10B, MUC13, CPA1, COX7A2,
PUS3, CD59, BHMT, NLRC4, PHLDB3, OR2H2, TUB, CLDN17, KRT7, SEC24B, TMEM200B, MRPS18A, TRAPPC12, TOB2, NUP153, GPX2, TRNT1, LBP, RBMX2, SEMA7A, CHCHD10, ZNRF3, SYNC, HELZ, CENPB,
MYO3B, MIR1-1HG, TOE1, FHDC1, RS1, C4orf50, FAM107B, C2CD4A, OMG, LTK, C5orf47, SBF2, PTK7, ITGB4, DAPK1, OR51G1, KCNJ9, CNKSR3, APCDD1L, ERLEC1, CASZ1, NAPB, POLR2M, SLC25A24, MAST4,
PAX8, COL6A2, ISOC1, PXDN, TMEM237, FBLN2, OSBPL7, SPDYE3, SLC6A2, SYNGR3, TBC1D29P, UBE4B, PPT2, RNF182, STAM2, PCDHGB7, DGKH, ANTXR2, TMEM41A, OR10J3, INS, ACBD3, TBCK, SETD4, SULT4A1,
SPANXN4, REXO4, TCP10L, DDX27, OR6C75, LINC02908, BCLAF1, DDO, IP6K3, LMAN2, LEUTX, KCNJ6, H1-8, ADRA1B, KCTD11, HTR3E, TMEM200C, CERS3, CFL1, FRMD4B, MDH1B, MMP9, SKI, DCLK2, RMDN2,
SPOCK3, FAM149B1, PIP4K2B, SLC39A13, MED12L, ZNF594, C2orf81, GRP, TRIM68, KLHL23, VPS37C, GABRB3, XCR1, SSR1, OR6K3, USP24, TGFB2, TMEM62, CNDP2, OSGEPL1, IRX2, MAPK13, DRC2, NOTO, CDH19,
HNRNPF, SCRN1, TMEM214, TSNAX, PBLD, HMMR, USP30, LINC02860, AAK1, PHRF1, ARHGAP32, PRMT9, SLC32A1, PRPSAP1, ATAD2B, TTC39B, FAM20C, ZFP14, YBX1, KCNV2, TAAR8, PSTPIP1, CDYL, ARHGAP9, ANKRD24,
PNRC1, UGT2A3, PTPRN2, RHBDD3, SEPTIN5, NAA16, MAPKAPK5, PPP6R1, HOXB2, GNG13, WWC1, ASIC4, KNCN, RASGEF1B, SLC25A26, TNFAIP6, ZHX1, ITGB1, PGAP3, RAB25, NPY5R, AAAS, PTGFRN, MYD88, DHRS4,
TAS2R13, PABPN1L, KIT, SPI1, TAS2R9, KDM6A, ACRV1, MAGEL2, CCDC149, RBM20, SLC11A1, ENKUR, SUV39H1, RHBDD2, DAP, CCL21, ZNF586, IL34, RTP5, LANCL1, CYSTM1, PROCA1, PROSER1, TMEM86A, KANSL1,
TMEM126A, FHL2, LATS1, ZGLP1, NKX2+AC0-2, SRRD, STRA8, KIAA1614, EPC1, MAP1LC3A, ZNF496, C20orf144, RPA4, TMEM74B, INTS6L, VCPIP1, SP140L, BTN3A1, IFNLR1, MYLK3, ZKSCAN7, GOLGB1, ZNF318, ZNF576, ZMYND8,
ZFP92, SCAND1, OSMR, AGER, FLT3LG, ARHGAP20, ABI2, SIGLEC1, MLLT10, COL10A1, USP40, SLC16A8, RAPGEF3, C9orf152, UPRT, FERRY3, NRGN, EPHB1, GBP5, GIGYF2, APOBEC3G, POLR3K, IMPDH1, MTRFR, FOXK2,
SLC33A2, CD3G, C14orf119, NKAIN2, NR2C1, SOWAHB, AVPR1A, KRT5, UACA, CDH5, AC018755.1, FKBP5, SEMA6C, DSTYK, GOLPH3, MARCHF6, GDPD3, BRDT, ASB9, KIAA1328, REST, MYO10, OR9G4, CMKLR1, GLI1,
PHLDA1, PIK3CA, CEACAM7, LASP1, TAF9B, ANKRD34C, DPYS, SLC26A9, SEPTIN2, LGR5, SLCO2A1, CWF19L2, ASIC2, POLE4, PILRB, CCER1, DMPK, DCTN1, GNLY, STRN4, CD69, VWC2L, HEPHL1, BTG1, CFAP210,
ATP8A1, SYP, SPATA6, WRN, LEAP2, BEND4, SLC17A5, SYCE1L, VIP, ENPP6, IFT57, FIRRM, MLF2, NRIP2, SCGN, GJB3, ABHD18, CNIH2, PKD2, SLC16A6, C6orf136, TMEM229A, GATA5, RTN3, COX16,
PMS2, EID2, LGALS4, LTAP1, LRIG2, JPH1, STT3A, TCTN1, EXTL2, NEIL1, CTLA4, CAPG, CCDC102B, PHACTR2, ADCK5, CPT1C, ATL3, HUS1B, CD83, CASTOR1, TMEM169, TAS2R5, GALNT6, SEC14L1, EML6,
IK, MGST2, DNMT3B, NEUROG1, OR5B17, NEUROD4, RNF31, CHMP4B, DYSF, CAPN5, EFEMP1, ACTBL2, PRR11, HLA+AC0-F, NECAB1, KLRG1, TRAPPC13, SLC1A3, C11orf68, ARFGEF2, AQP2, AVIL, ZFPM1, CAPZB, DORIP1,
C20orf96, EIF4A2, FAM187B, LRRC8D, SOCS7, HAND1, ZNF311, TSN, INO80C, C20orf173, CSNK2A1, TRPC1, KRT222, TMEM98, ARL16, PBDC1, SERPINH1, HVCN1, SCGB1D2, RAB11FIP4, KLHL20, NT5DC3, PCDHA7, TBC1D8, NPAS1,
PPM1J, MRPS33, CAMK1G, SASS6, GPIHBP1, TMPRSS11D, CSN2, RNF115, KHDC4, PLEKHA8, SYCE3, TWIST1, MYADML2, G2E3, HOXA5, RAB9B, MLN, FGF14, SNAI3, TM4SF1, OR11A1, PABPC1, CD200, PSENEN, SNX32,
CD36, ARHGAP4, ATP1B1, RTL5, ZNF772, TSHZ1, MGST3, USP32, BCL2, TSSK4, PTPN9, FLI1, GLCCI1, DENND3, ETHE1, REL, TMEM266, TMEM40, CHRND, LAMB4, PCP4L1, TRABD2B, GPHA2, NUDT14, ZNF285,
BCL6, USP9X, MTHFR, EHBP1L1, MYH9, PTPN3, DXO, RTRAF, FIBP, ING1, TSPYL4, TOM1, GPT2, P2RX3, C15orf32, RIPOR2, SRGAP3, AZIN1, PLXNB2, SLC6A18, LAX1, SAMD4A, ZNF808, TOX, LRTM2,
FN3K, UBL4B, ZSCAN20, SACK1E, LOX, IFI44L, FMO2, CCNYL1, WDR45, PGPEP1L, CYB5B, MBNL1, FSHR, FIG4, NOPCHAP1, MAGEE1, PCDHB1, RNF169, ADM5, ZNF608, HDIP1, LMTK2, TEX19, KIAA0087, FBF1,
ARID2, HCFC1, FTSJ1, KRT38, MAPK3, FRS2, MLEC, SP4, CALCR, DCAF8L2, FAM25EP, FZD3, BTBD3, CST2, SHISA4, AVL9, ZC3H7A, NDUFS6, KRT23, GRIN2B, DNAJB4, PCARE, COL22A1, LINC02901, MAP3K13,
ACOT9, GRIP1, RIF1, NHLH1, USP13, TMEM167B, IL1RAP, SP7, ITLN1, SAMD13, MCL1, EMC8, AP1S1, FBXL13, RNF145, FSD2, SLC6A1, IRX5, HHAT, ATP6AP2, BLZF1, RBCK1, ENDOD1, ZNF778, NTN4,
OR2Y1, SIRT4, ZNF684, RAVER1, ABCC5, R3HDM2, TRIM58, WFDC8, LINC02897, BTK, DPY19L3, ZNF546, DSG1, IGLL5, AP001816.1, TAP1, GRM1, H2AJ, TOX2, EIF4ENIF1, SALL4, OSBPL3, OR8K1, MLLT6, PSD2,
WDR53, MLLT11, FAM177A1, CHI3L2, CCDC178, MGAT5B, KDM4D, WHR1, YWHAB, DEDD, RPRD1B, SOWAHA, OR6C65, TFDP3, COBLL1, PRRX1, BMERB1, KRAS, CDCA7L, ESYT1, ALDH4A1, UNC13D, SSH1, PTDSS1, AMN1,
SLC22A2, SLC5A7, AGPAT5, NECAP2, MAGI3, PIM2, DIP2C-AS1, XKR3, SOWAHD, ZNF696, MCOLN3, C2orf15, COQ10A, SMIM18, OSCAR, NR1D1, P2RX2, CASP9, SPINK1, THBD, PNISR, TACC1, NCSTN, STARD6, FAM167B,
MANSC4, MLH3, CRIP3, CLEC7A, ANPEP, ZNF774, NKIRAS2, ZNF225, MITD1, RIPK3, NKX1+AC0-1, PTPRCAP, MUC12, KRT86, ZBTB20, ETV2, AGO2, COG7, IL13RA2, HM13, MRPL9, H2AC8, COL21A1, CHAD, FH,
PLA2G7, OTC, OAS1, KPNA1, SCN2B, PRLR, ZNF713, PCOLCE, GAS8-AS1, TRMT2A, EFCAB10, TKFC, ZNRF1, HOXA11, ZBTB24, MZB1, CDK17, FBRSL1, AGFG2, AMPH, TPRG1, IL22, DTWD2, VAMP1, DENND6A,
PRDM10, LAPTM5, BMP6, ECHDC2, POU3F1, EIF4G1, AKT1S1, C14orf180, TMEM35B, B4GALNT2, ZNF180, PRCD, CFHR5, PTGFR, SPATA46, INPP5J, CATSPER4, DEF6, ENTPD6, AGPAT1, ZPBP, RNF214, IL20, MUC19, ARHGAP30,
RGL1, LSM1, ELF4, RNF103, KLHL36, NECAB3, ALDH3B2, CYP7B1, INMT, SFT2D2, ZFP69B, DNAJC28, WWTR1, TOR1AIP2, RIMKLA, CNDP1, SLAMF6, ECH1, C5orf34, BCAP29, ZC3H12B, BRS3, SCAMP3, TIGD7, DNAI7,
TMX1, LZTS1, HOXC10, C22orf23, CFAP144, SMARCC2, NMRAL1, OLFM3, TSKU, RNF144B, VSIG8, SLC27A3, LRRC14, MTMR4, SLC17A9, H2AC21, C16orf96, KCNA3, IGBP1, MROH2B, PTPN18, BATF3, NAT14, PARVG, HEATR5A,
CCDC43, RPA3+AC0-AS1, C22orf39, LYRM2, CCDC90B, FGD5, GAN, CD47, LAG3, SMARCA1, SMC1B, SBF1, HOXC13, MICAL3, ZAP70, TOM1L1, IFI16, SLC50A1, GNAI3, TCF20, SPO11, HTR3B, H2BW2, OR5B12, KLK7,
SNX19, MRS2, TM4SF19, MSI1, GARIN5B, TAS2R42, CYBA, U82695.9, DNAJC7, ZFYVE1, CD22, SLC30A8, PTPN1, DEGS1, CEP70, CA3, PCDHA5, ARSL, RNF151, CCDC174, FETUB, SLC26A7, STK4, DYNLT3, RUFY1,
MMAB, MAP3K12, EPRS1, TTLL6, SLC39A11, OR51H1, COQ9, TNFAIP8, GCAT, PCDHGA1, IGSF8, ZNF549, ZMAT2, ZNF263, AP003774.4, BNIP5, BPNT2, C1QTNF5, GAA, RFPL3S, CCR6, ZBTB41, SPTSSA, NUP107, XKR6,
PAPOLB, TRIM31, SLIT3, OR6J1, ISOC2, TRDN, SLC17A2, SNAI2, CDK5R1, RNF181, SPATS1, KLF10, RSBN1, SLC39A4, TEX15, AIDA, PPM1F, GPAA1, C11orf48, BIN3, LGALS14, UCK2, HOXC6, CEACAM3, BSND,
PTGDR, KCNS1, SLC5A8, TMCO1, SULT1C2, GALNT4, GSDME, GPRC5D, ARHGEF12, CALHM4, LINC01465, TBC1D10B, RRP36, IL5RA, TSNAXIP1, GPT, DSCAML1, SLC35D1, SLC15A4, NRCAM, RAD9B, LIN7B, SOWAHC, GOLIM4, PCGF2,
CNNM4, GLMN, HAO2, ERI1, PHLDA3, FSBP, FAM43B, CHST10, PALMD, FBRS, ADAR, GSK3A, PHF8, RAI14, SEMA5B, MGAT1, RDH13, PEX6, EIF3L, AKR7A2, CD37, GPATCH1, H3C12, ZNF331, RANBP1,
EFHD2, MPPED1, RPRD1A, HEXIM2, PRRT3, CGRRF1, GPR137C, SLC8A2, EFNA4, HNRNPDL, CLEC12A, CDO1, PDGFRL, TRPM6, LGALS2, C22orf46P, TOPBP1, ZNF3, CLIC5, PRRG1, ATP6V0D2, SERPINB3, PLK2, MFAP3, KLK13,
PIGR, TRIM62, ZNF703, SLC38A8, CIBAR1, ESRRG, ADGRF4, RNF185, NIPSNAP2, KIR2DL4, PHACTR4, SERPINB6, RXFP4, APOL5, CIMIP4, FITM1, PTGIR, MRPL42, ZG16B, RNF135, GLIPR1, CES3, MAP6D1, NOL3, SELENOT,
BMPER, F2, TERF2IP, HDGF, ZNRF2, KRT36, DENND2D, OTULINL, MGAT3, MYO1A, CPSF6, UBAP2L, BCL2L14, PPP3CC, MACC1, PAQR8, TYW3, TGM1, INHBE, RNF152, GARIN4, SYCP3, PAH, GLS2, GPX5,
TMEM63B, AVPR2, FAM163A, FST, DEFB125, PGK2, GPRC6A, PODXL2, VSX1, CLC, TBC1D17, FOXRED1, OAF, MAGEA8, KIAA0513, DUSP22, EP400P1, KIF19, PAFAH2, NAB2, ZNF841, ZSWIM1, FRMD1, ATG3, GRB7,
TRPT1, LRRN2, SPTA1, INTS7, ERMAP, GAS6, PXMP4, SLC17A1, NQO1, SSR4, BTN2A2, SYCN, PCDHGB1, CCND2, LDHD, TAMM41, HOXA1, CNTD1, SLC27A5, GSTP1, CLPSL1, DYRK1B, DUSP15, EPX, NAT16,
FSD1, ITGAM, CBFB, TMEM52B, CEP43, CCL16, BAD, H1-7, ZNF211, DNAAF2, PADI1, EMB, CDC50B, PLAAT1, ITLN2, TNR, TSSK3, WDR88, RCE1, ACER3, DAAM1, CUL5, PRRG2, OR13G1, DHX58,
GPR179, GJA9, TESMIN, SLFN11, TCN1, LTB4R, SEMA5A, SEZ6L2, ZMYM6, CPNE2, TTC39A, GZF1, MCRIP2, NDRG4, RGS8, DSCC1, C8orf48, TBX10, RBP1, ARL13B, MYBPH, E2F5, GCNT7, IGFLR1, CCL17,
SLC9A3, SLC39A2, AUNIP, NUCKS1, PARD6G, PCNX4, FXYD5, SYVN1, SNX14, KLHL24, TMEM179B, DSC1, GBP4, GLB1L3, ZDHHC4, TMC1, ADRA1A, SIX4, KBTBD3, APOM, H1-1, UBE2J1, IGIP, PRR5, COG1,
ADGRG3, SERPINB8, ARMC2, SCIN, PIGC, FADS1, HOATZ, CAPN7, TOR1AIP1, DDX20, WRNIP1, IL31RA, NCKAP5, SNTG1, C6orf58, RWDD3, EEIG2, MAP4K5, PAPPA2, DUSP26, NHLRC4, LINC02909, SUSD4, GPATCH2, ZNF322,
STUM, CTH, NR2C2, RIMKLB, PCDHGA11, ENPP2, LRRC37B, CAPRIN2, ZNF383, PCK1, TMC6, CYGB, RAB4A, IL17A, TBC1D10A, KRT25, OR11L1, PCDHGA12, SLC35D3, CYP24A1, RIBC2, KLF17, ELFN2, FBN2, CEMIP2,
HAGHL, SLC9A4, F10, MTMR14, ARSI, CHIT1, VSTM2A, CLDN5, RTN4R, PPDPF, FRRS1, ZNF514, KCTD16, PTP4A3, SERPINB12, CFAP276, NXT1, IVNS1ABP, SLC30A2, HDAC9, PPP1R14A, BACH2, ABL2, TAS2R1, SERPINC1,
PPP6R2, WDR7, CPA6, ST3GAL5, LPGAT1, TACO1, TEAD4, GINS1, TCEA2, ANKRD23, EFCAB7, DEFB129, SLC30A7, IFT27, GUCY2C, OSCP1, ROR1, PNPLA5, NPTX2, DIO1, SCRN2, MERTK, COQ8A, KIFC2, ACTA1,
LPL, PRKACB, ADHFE1, RYR2, NPTX1, SLC26A5, RPAP3, DYRK3, GBP3, HBP1, PGAM2, SSTR2, CDK5RAP3, TINAGL1, PODN, TRIM33, AMIGO2, ARTN, GPAT4, TMEM87B, SLC48A1, LRIF1, CALCOCO2, NPLOC4, MYL4,
TFCP2L1, SH2D6, PTPRA, ABCA5, B4GALT2, ZSCAN21, FKBP10, C1orf226, MAEL, MRPS28, FAF1, SIRT7, KCNK16, RDM1, ELP3, ADISSP, WFDC5, PANK2, LINC01559, SCX, TRAF3IP3, JUP, RCAN3, CFAP221, HPDL,
PTPRO, TARBP1, CAP1, RPE65, ST18, RLF, NFIA, MYO1D, PKHD1L1, EDARADD, CRELD2, ST3GAL1, MSI2, GPA33, ADM2, TIMM17A, ASPH, RNF19A, CLEC4C, SHD, GSG1, PLK3, TMC2, GPRC5C, CTSA,
CST9, NIPAL3, EBF2, GFAP, VAMP4, MAVS, NIT2, UBE2V2, ARID1A, FAM215A, CLIP3, LPAR5, EYA3, FOXM1, FMO3, LY6E, EFCAB3, DAP3, BTF3L4, HEY2, APOL1, OSTF1, SPATA17, JUN, CLEC4D,
TFEC, SPATA25, ADAMTS4, TJP2, RGS16, ZNF251, DGKE, DNASE2B, TAL1, ZNF793, C17orf75, NPEPPS, SLPI, MPC2, EME1, CDH26, ASTN1, EPHA6, KCNH4, BMAL2, ZCCHC3, CCDC91, CCNT1, TRIM35, SPEF1,
RFPL2, PEX2, PIGW, TYW2, RAD51AP1, BPIFA1, CAPNS1, SLC1A7, TCFL5, TEX14, KRT33A, CDA, SPACA3, APOBEC3F, CACNG5, ZFP30, GHRL, WNT2B, ETFBKMT, SCTR, CRLS1, ZBTB46, IL36A, TP53BP2, SHANK3,
SNX16, HOXB7, PYCR2, PDE7A, SGCA, BECN1, PNMT, ZNF334, ZNF436-AS1, PRKAA2, IARS2, HTR1F, ZC2HC1C, TMEM100, HHIPL2, ZSWIM5, DPM1, PDP1, DEFB132, KRT34, TLK2, POLR3D, CCR10, DCBLD2, ALDH1A1,
CCL18, NTSR1, MRPL58, COL20A1, SERINC3, CELSR2, MYO19, ANKRD54, TUSC3, CASKIN2, DNAL4, LKAAEAR1, KLHL10, C8orf58, KRT10, MARCHF2, SH3BP5L, RPS6KC1, OPRL1, TRIM17, ZNF641, FLRT3, GCSAML, CSNK1E, PRR29,
MLC1, AKIRIN1, DPP10, PRG4, HEBP1, ANGPT4, ADAM33, CAV2, SSX2IP, RNF2, PEBP4, TMEM185B, IL1A, SIPA1L2, IL23R, COL8A2, CACNA1B, KLRB1, NT5C, HOXB1, TRIM65, RALB, KDM4A, NUP62, MGAT5,
ALDH9A1, CHCHD5, HLX, MTF2, POU3F3, HMCN1, PPP2CA, ORC1, AGT, GALK1, PINK1, NSFL1C, ANGPTL1, CEP350, EDEM3, PRKACG, SORT1, ASB17, OXTR, MCM8, ABCD3, SLC20A1, SLCO1B7, C20orf202, TCF15,
IL1B, UBXN4, TTC39C, IL4I1, TUBB3, LIMS2, SETD5, G6PC1, MAP3K2, NNMT, IL1RN, ASIP, IL1R1, ZRANB3, OR2T11, BMPR2, RBMS1, GBE1
